CPC008 HT29 6H-ncgc00242337-01-10.0
Homo sapiens, Enrichr library LINCS L1000 Chem Pert

Set type: genes differentially expressed after treatment with a drug or compound
Resource: https://clue.io/

Up-regulated or higher (20):
- AMZ2 (archaelysin family metallopeptidase 2)
- AOX1 (aldehyde oxidase 1)
- ATP2B2 (ATPase plasma membrane Ca2+ transporting 2)
- BSPRY (B-box and SPRY domain containing)
- CCL19 (C-C motif chemokine ligand 19)
- CDC40 (cell division cycle 40)
- CDYL (chromodomain Y like)
- COG7 (component of oligomeric golgi complex 7)
- CORIN (corin, serine peptidase)
- DCUN1D4 (defective in cullin neddylation 1 domain containing 4)
- DENND3 (DENN domain containing 3)
- EIF2B3 (eukaryotic translation initiation factor 2B subunit gamma)
- GABRR2 (gamma-aminobutyric acid type A receptor subunit rho2)
- HDC (histidine decarboxylase)
- LIMCH1 (LIM and calponin homology domains 1)
- NUP42 (nucleoporin 42)
- PLEKHM1 (pleckstrin homology and RUN domain containing M1)
- PTK2B (protein tyrosine kinase 2 beta)
- RAI14 (retinoic acid induced 14)
- SH3BP5 (SH3 domain binding protein 5)

Down-regulated or lower (10):
- ADAMTS7 (ADAM metallopeptidase with thrombospondin type 1 motif 7)
- ARTN (artemin)
- AURKA (aurora kinase A)
- CTTN (cortactin)
- ERG (ETS transcription factor ERG)
- FAM234B (family with sequence similarity 234 member B)
- NAV2 (neuron navigator 2)
- NOS3 (nitric oxide synthase 3)
- NTRK2 (neurotrophic receptor tyrosine kinase 2)
- OR10J1 (olfactory receptor family 10 subfamily J member 1)
